Fingolimod (hydrochloride)_SW480
Homo sapiens, Harmonizome dataset Tahoe Therapeutics Tahoe 100M Perturbation Atlas

Fingolimod (hydrochloride) perturbation in SW480 cell line (Tahoe Therapeutics)

Set type: drug perturbation
Association: gene-drug perturbation associations by differential expression of gene following drug perturbation
Measurement: gene expression by RNA-seq

Increased expression (100):
SLC2A3, NFAT5, PPFIBP1, SLC2A1, ITGA6, SERPINE1, POTEF, ROBO2, PABPC1, PCBP2, PKM, VMP1, EZR, PHLDA1, AKAP12, MYH9, GBE1, MSN, DSPP, ZFP36L1, MACF1, LDHA, ANO1, ERRFI1, ANXA2,
VCL, KMT2E, MRPS6, P4HA1, BCL2L1, HSP90AA1, LOC102724023, PDGFA, TBC1D8, NDRG1, SDK1, TNS4, EGR1, ITPRID2, KIZ, MGAT5, HSP90AB1, ESYT2, SLC5A3, ARHGEF12, ASPH, CCNL1, ASAP2, RCOR1, USP34,
CENPF, LIMS1, PRAG1, SNX9, ACTN1, TOP2A, NSMF, TNIK, SEPTIN9, IGF2BP2, HIVEP2, HERC4, ANO6, TPM4, FLNB, ZNF638, AKAP9, HUWE1, KTN1, PCM1, MED13, ATP1A4, LAMA4, FOSL1, RPL3,
TGM2, FNIP1, ERBIN, ZCCHC7, EEPD1, AGAP1, CLIP2, UBA6, TPM3, PPP2R5C, TXNIP, NAV2, SET, DOCK9, ANLN, PFN1, NCEH1, DCBLD2, SLC38A2, LUC7L3, DARS1, SMARCC1, HMGA1, TEAD1, FHIP1A

Decreased expression (100):
NKD1, TPT1, PTMA, RPL35A, RPS24, RPLP1, RPL26, RPS8, RPL23, HMGB1, KRT8, AHNAK, SYT1, RPLP2, HSPA5, SNTB1, RAD21, RPS27A, RPL38, RPS6, RPS4X, HNRNPA2B1, NAP1L1, RUNX1, RPS21,
YWHAE, ROBO1, DDX5, RPL36A, AOPEP, RPL34, RPL13A, TMSB4X, ST13, RPL19, RPL11, RPL4, RPL9, RPLP0, PDE4D, GNAS, RPL31, RPL37A, RPS3, ARL6IP1, RSL1D1, HNRNPH1, HSP90B1, SYK, YWHAB,
UBB, DDX17, HMGB2, ITPR2, RPS12, EIF1, RPL37, AP3B1, RASSF6, HNRNPD, RPL14, CANX, CAVIN1, RPS20, TMSB10, ACTG1, RPL36, WWOX, SENP5, TUBB, MYL12A, PRRC2C, BZW1, TAS2R14, RPL30,
MARCHF6, KPNB1, UBE2I, EIF3J, RPS29, KLF5, SMYD3, EIF2S2, APBB2, NPR2, RPL32, XPO7, SF3B2, RPL6, FOXP1, RPL5, OGA, IER3, CDH13, S100A10, MYCBP2, SLC25A5, RPS19, HNRNPAB, ZMYND8
